N-Nitrosodiethylamine-34 mg/kg in Saline-Rat-Kidney-1d
Rattus norvegicus, Enrichr library DrugMatrix

Set type: genes differentially expressed in rat or human cells and tissues after a compound
Resource: https://ntp.niehs.nih.gov/drugmatrix/

Up-regulated or higher (318):
Aadat, Abhd8, Abtb2, Acadl, Adra1b, Akap4, Akr1b1, Alpk3, Amacr, Amfr, Anapc2, Apoa1, Araf, Arf4, Arf5, Arpc1a, Asic3, Atp1a3, Atp5f1a, Atp5f1c, Atp5mf, Atp6v0b, Atp6v1h, B3gnt7, Baat,
Bcl7c, Bdh2, Bkgd, Bola1, Brk1, Btf3, C18h18orf32, C1galt1c1, C1h11orf58, C1h11orf98, C5h1orf174, C5h1orf210, C9h2orf69, Calml4, Capn9, Ccng1, Cct2, Cdc50a, Cela1, Chordc1, Chpt1, Chrac1, Chrna1, Churc1, Ciao2a,
Cisd1, Clta, Cltrn, Cmbl, Cmc1, Commd6, Cope, Cops9, Cox7a2l, Cox7b, Crb3, Cstb, Cxcl12, Cyp1a1, Cyp1b1, Dao, Dapk1, Decr1, Defb1, Dnaja2, Dnajc15, Dph3, Dusp11, Dusp2, Echs1,
Eef1b2, Eef1e1, Eif2s2, Eif3g, Eif3h, Eif4a1, Emcn, Erlin1, Esd, Etfb, Faap24, Farsb, Fbxo22, Fgf9, Fmc1, Foxn3, Fth1, Fxyd2, G0s2, Gadd45gip1, Gal, Gatad2b, Gbe1, Gchfr, Gclm,
Ghdc, Glrx3, Glul, Glyatl2, Gnpnat1, Gpha2, Gpx3, Gpx8, Grpel1, Gsta2, Gsta3, Gstp1, Hacl1, Higd2a, Hmgb1, Hoga1, Hprt1, Hrk, Hsd17b10, Hspa5, Hspa8, Hspe1, Hypk, Ibsp, Inmt,
Irf7, Isyna1, Katnbl1, Kcna2, Khk, Klhl22, Kmo, Kmt2b, Lage3, Lamtor2, Ldhal1, Leng9, LOC100910973, LOC302085, LOC690109, Lsm3, Ltap1, Luc7l2, Lyz2, Mag, Manf, Map2k5, Mcrip2, Med21, Memo1,
Mgat3, Mgmt, Mif, Mob4, Mpc1, Mrpl14, Mrpl18, Mrpl32, Mrpl41, Mrpl45, Mrpl53, Mrpl9, Mrps11, Mrps14, Mrps23, Mrps33, Mrps35, Mrps5, Mterf4, Mtx2, Nat8f3, Naxd, Naxe, Ncbp1, Ndufa5,
Ndufb11, Ndufb5, Ndufb7, Ndufb8, Ndufs2, Ndufs6, Ndufv2, Nfe2l2, Nme2, Nptxr, Nubp1, Nupr1, P2rx2, Pabir1, Park7, Pbld1, Pcmtd2, Pdcd6ip, Perp, Pfdn1, Pfdn5, Pip5k1c, Pkd2, Pklr, Plaat3,
Pld2, Polr2g, Polr2i, Ppm1f, Ppp1ca, Ppp1r36, Psma2, Psma6, Psmb10, Psmb3, Psmb4, Psmb7, Psme1, Pth2r, Ptpn7, Rab5if, Rai14, Ran, Rbm3, Rbp1, Retsat, Rhoc, Rnaset2, Rnls, Rpl13a,
Rpl21, Rpl32, Rpl35a, Rpl6, Rps10, Rps11, Rps15, Rps17, Rps20, Rps3a, Rps5, Rps6, Rps7-ps20, Rps8, Rpsa, Rrp7a, S100a4, S100b, Sar1b, Sars1, Scoc, Sdf2l1, Sdhd, Selenof, Selenoh,
Selenop, Septin4, Serpini2, Sert1, Sh2b1, Shmt2, Skic8, Slc6a18, Slc7a12, Slco1a1, Slk, Slpi, Smad5, Smim26, Snn, Snrpb, Son, Spon2, Spp2, Sstr2, Stard10, Stmp1, Sult1c2a, Tarbp2, Tbca,
Tceal9, Tff3, Timm10, Timm21, Timm8a1, Tmem11, Tmem147, Tmem205, Tmem208, Tmem223, Tmem256, Tnf, Tnfsf12, Tomm20, Tpd52l2, Tprkb, Trap1, Trir, Tsc22d3, Ttc1, Tuba1b, Txn1, Tyrobp, Uba3, Ube2v2,
Ubl3, Ubxn6, Ugp2, UGT1A6, Umod, Uqcc2, Uqcrh, Usp2, Utp3, Vdr, Vipr1, Vps29, Vps51, Washc3, Wfdc2, Wls, Zfp746, Zfyve21

Down-regulated or lower (282):
Acyp1, Pkig, Ctdsp1, Cndp1, Thada, Gclc, Lrpap1, Etnk1, Hnrnpm, Fahd2a, Wdr83os, Atp5mc1, Psph, Mrpl15, Sumo3, Hmgn1, Dpp4, Htra1, Snx5, Uso1, Sft2d2, Slc22a18, Acsm2, Cyp4a8, Adh1c,
Zfp36l2, Egf, Maf, Dst, Eef2, Uhrf2, Lrp2, Gpn1, Eif5b-ps1, Dpys, Sf3b2, Hrg, Plpbp, Wsb2, Thnsl2, Sptbn1, Abi3bp, Popdc2, Cycs, C17h6orf62-ps1, Glod5, Dstn, Oxa1l, Atp5mc2, Fads1,
Pnp, Slc3a1, Minpp1, Coa5, Zfp36l1, Ephx2, Palm2akap2, Tst, Ndufaf8, Rmnd5a, Pecr, Rtl8a, Ddc, Ahcy, Ivd, Ctsl, Kmt5c, Rbbp7, Haao, Rab11fip5, Ppp2r1b, Fmo1, Dpp7, Dab2ip, Cox5a,
Mgst1, Tpcn1, Rbm8a, Acp5, Agrn, Lypla2, Slc25a30, Anp32e, Cd74, Acadm, Furin, Cbs, Plau, Calm3, Wdr13, Atrnl1, Pck1, Ptpn11, Epcam, Rarres2, Agxt2, Calb1, Fbxw11, Bex3, Gatm,
Atp1b1, Pah, Myh9, Coprs, Eif4g2, Apcs, Irf2bpl, Ces1c, Cbx6, Cx3cl1, Ldha, Plpp2, Slc7a7, G6pc1, Immt, Slc22a1, Pkp2, Fat1, Smpd1, Atp6v1a, Pnpla2, Atp6ap2, Plcg1, Acta2, Pgap6,
Btbd2, Stat3, Hadh, Plpp3, Slc29a3, Slc37a4, Cops6, Pccb, Cib1, Nit1, Ugdh, Arl2bp, Xylb, Slc39a8, Rhcg, Wbp2, Tpt1, Hp1bp3, Klc1, Abhd14b, Slc48a1, Slc4a4, Grhpr, Mrfap1, Sdhb,
Rpl23, Fbp1, Nipsnap1, Emc10, Scp2, Ca3, Srsf5, Trim28, Tns1, Hsd11b2, Manba, Cdc42, Alas2, Tubb4b, Cxxc5, Tsen34, Pttg1ip, Rbpms2, Ndrg1, Rere, Sypl1, Tcp1, Acox1, Tspan3, RGD1561181,
Ctbp1, Cwc27, RT1-Da, Sdcbp, Tsc22d1, Adora3, Bckdk, Ggh, Hmga2, Atp5mc3, Ap2m1, Map4k3, Use1, Cisd3, Tacr1, Ciapin1, Apoo, Ppfibp1, Tmem51, Comt, Zfp469, Pcbp1, Ccdc47, Ldhb, Eln,
Abhd17c, Rpl39, Hnrnpk, Sparc, Fbxw5, Gars1, Rack1, Cryz, Rab17, Uap1l1, Prph, Gstt3, Rnf10, Crtap, Pyroxd2, Odc1, Tmed9, Bri3, H1f0, Phb2, Copa, Slc19a1, Tgm2, Rap1gap, Slc25a3,
Nedd4, Prodh2, Ube2z, Glmp, Igsf11, Micos10, Cp, Snx3, Osgin1, PTHR1, Txnip, Rpl10, Cyp2e1, Pgam1, Jagn1, Tprg1l, RGD1564906, Alcam, Ip6k1, Prelid1, Acy1, Swi5, C1qbp, Fam120a, Cubn,
Mtarc2, Glb1, Dusp7, Ltbp4, Psat1, C13h1orf115, Cd63, Vdac2, Tollip, Ethe1, Igfbp5, Akr1a1, Fbln5, Dusp3, Mrpl28, Psmd2, Inhbe, Degs1, Erp29, Taldo1, Lamp1, Akr7a3, Smndc1, Hao2, Slc6a8,
Pgk1, Cnpy3, Nlgn2, Entpd4, Nherf1, Trim35, Tubb5
